PIK3CD
Homo sapiens, Harmonizome dataset CM4AI KOLF21J CRISPRi Gene Perturbation Atlas

phosphatidylinositol-4,5-bisphosphate 3-kinase, catalytic subunit delta. Phosphoinositide 3-kinases (PI3Ks) phosphorylate inositol lipids and are involved in the immune response. The protein encoded by this gene is a class I PI3K found primarily in leukocytes. Like other class I PI3Ks (p110-alpha p110-beta, and p110-gamma), the encoded protein binds p85 adapter proteins and GTP-bound RAS. However, unlike the other class I PI3Ks, this protein phosphorylates itself, not p85 protein.[provided by RefSeq, Jul 2010] (NCBI Entrez Gene Database, 5293)

Set type: gene perturbation
Association: gene-gene perturbation associations by differential expression of gene A following perturbation of gene B
Measurement: gene expression by RNA-seq

Increased expression (245):
NKPD1, GABRR3, LRIT3, NT5DC4, IGFL4, RUFY4, WDR72, TSPAN1, RAPSN, MAGEA12, CD160, PAX6, RRAD, MMP12, ZC3H11A, CPO, SIX1, SOX30, GP1BA, IL15RA, GPR6, GJA4, EHD3, TNFRSF13B, SLC35G5,
UPK3B, SPAM1, IGFL3, COX4I2, TMPRSS11F, FOLR1, PRDM12, ENPP3, ZAN, PKP1, TKTL1, CLEC5A, TRIM42, RIMBP3C, SLC37A2, MRC1, MYL7, SLC22A6, PCDHGA11, SMCO3, PSCA, PRG2, SMIM5, DIRAS2, MYOM3,
SLC39A2, GCKR, SFTPB, GUCY2F, PTGER2, PTGER4, C1orf146, WFDC13, SPMAP1, IRAG2, CES4A, PTH1R, OTOF, GBP3, AVPR1B, RHCG, TAF9B, RAB36, LY6K, STING1, GPAT3, SPEGNB, EXOC1L, RPS21-DT, LOC124902436,
ZNF593OS, H3C14, TMEM272, CPHXL, STPG3, MINAR2, IMPG1, ARL14EPL, NHLRC4, SCRT1, SP140, GAPDHS, CCR6, PTGDR2, CAPN14, ACTL10, HHEX, MBL2, APOBEC1, APOBEC4, PRDM6, CSAG1, NDP, HNF1A, ASIC5,
LRRC73, OR10AG1, PLEK2, C6orf118, C1QL2, FABP9, CDK20, NGB, LRRC32, MPZL2, PLD1, KRT17, NBPF8, CMTM2, CHRFAM7A, GDPD4, ANKRD62, PRSS55, KIF4B, CD177, ECM1, TBC1D21, SIGLEC15, RNF222, GLRB,
ALAS2, PCDHGB1, COMP, VWA3A, CAGE1, CYS1, ZCCHC12, MAMLD1, KLK12, CAMK2A, LYG1, CHIT1, MAOB, RAD51AP2, ZC3H12D, LCNL1, RGS11, RAD21L1, RPA4, FGF16, CYP2C19, VWC2L, A1CF, LHB, SPNS3,
ADRB2, TM4SF19, ITGA8, KCNK16, CPA3, ASCL5, SLC17A7, ICAM2, SPINT4, ZNF835, PHACTR3, CLCNKA, EPN3, RGS8, GOLGA8K, LRRC74A, SLC28A1, HRK, DBP, HSD17B3, TMEM185A, SDHC, XYLT1, STMN2, TBK1,
HDGFL2, RGS7, FKBP1B, SERPING1, CTTNBP2, SGMS2, ALS2CL, PBRM1, PABPC1, RAB43, AMACR, TLNRD1, VPS26C, RCAN2, CLASP2, DNAJC10, HCST, PNMA8B, ANGEL1, AMPD2, YBX2, CLTA, CASKIN1, SVOPL, KPNA7,
SMARCAL1, MST1R, TMEM102, OR2A14, GALC, VDR, MMS22L, LTC4S, DIMT1, NGLY1, IFRD2, TGFBR3L, NUP107, SHMT2, DCAF16, GPATCH2L, RBM10, FARS2, SLC20A2, NELFA, PKP2, ZNFX1, LZTS2, MFN2, LINS1,
PPP1R8, SGO1, ARHGAP39, SRSF8, EFCAB10, XK, ARMC12, BEAN1, ZFP28, TMEM150B, ZFP57, CORT, FBXW12, VDAC3, SLC25A24, ADAM33, GATAD1, CDC50B, TCF7, MBTPS1

Decreased expression (99):
MOGAT1 PODNL1 INSL6 TLE2 RGS2 S100A2 NPIPA2 CD8B LOC124904542 NRGN CHRNA10 ICAM4 FGF4 PSD4 H3C13 RGPD6 JAML CFAP119 INKA1 TACR2 TRIM68 LTBP2 AGTR1 MSC TRPV2
TRPV3 ADM5 DRC1 ERICH6B WFDC8 CEND1 INSM1 ISL1 KLK4 DAW1 ALOX12B PYY AOAH DENND2D GOLGA8H SLFN5 COMMD3 ZNF25 SIAE ADAM22 MRPL21 TMEM177 HSF2 STK16 COPS3
KCNE3 PBK ZNF84 STK3 TSPOAP1 MTHFD1L ARL16 DGKE AUP1 AP1G2 IRF7 CLC CRACDL HAPLN1 PCSK2 EMILIN2 RNF152 EFCAB5 MTPN ZBTB14 IL17RA DDX52 UBXN4 TRMT13 HMGCL
BEX2 VEPH1 MNS1 CNKSR3 NHLRC2 NCSTN PRR16 ADAMTS13 TRIM69 NUDT22 CD44 OGFOD2 MYO15A DIABLO TRPC3 NFAT5 EIF3M CYP2U1 ADAT1 NRSN2 TRAPPC1 PLCB4 KCTD1 DNAJC9
